Organism: Homo sapiens
Source: PTMsigDB
Category: sites that change under a drug in P100 assays

Proteins with sites that go up (190):
- A9Z1X7: S778 up
- ABI1 (abl interactor 1): S183 up; S225 up
- ABI2: S242 up
- ADD3 (adducin 3): S681 up
- AFAP1L1: S745 up
- AHDC1: S846 up; S849 up
- ALS2: S1335 up
- ANAPC1: S688 up
- ANXA2: S127 up
- ARHGAP35: S1179 up
- ARHGEF16: S174 up
- ARHGEF17 (Rho guanine nucleotide exchange factor 17): S546 up
- ARID5B: S264 up
- ASAP3: S286 up
- ASF1B: S198 up
- ATRX: S1527 up; S731 up
- AUTS2: S1233 up
- BAG3: S173 up
- BBX: S243 up
- C11orf58: S17 up
- C9orf78 (chromosome 9 open reading frame 78): T253 up
- CAMKK2: S511 up
- CAMSAP1: S862 up
- CARHSP1: S30 up
- CBS: S199 up
- CDCA3: S68 up
- CDK11B: S713 up
- CDK2: Y15 up
- CDK3: Y15 up
- CDR2L: T154 up
- CHAMP1: S308 up; S214 up
- CHEK2: S260 up
- CLTC: T394 up
- CTNNB1: S552 up
- CTPS1: S562 up
- CWC22 (CWC22 spliceosome associated protein): S829 up
- DMXL2: S1857 up
- DNAJC5: S10 up
- DOCK7: S1421 up
- DPF2: S142 up
- DPYSL2: S522 up
- DPYSL3 (dihydropyrimidinase like 3): T509 up
- DTNA (dystrobrevin alpha): S662 up
- DUT: S4 up
- DYNC1I2: S81 up
- EBAG9: S36 up
- EDC4: S729 up
- EIF3K: S217 up
- EPS8L3: S205 up
- ETV5: S94 up
- EXOC4: T237 up
- FASN: S2123 up
- FDX1: S63 up
- FGD1 (FYVE, RhoGEF and PH domain containing 1): S135 up
- FLNA: S2414 up
- FOXN3: S448 up
- GIGYF2: S30 up
- GIT1: S592 up
- GLI2: S970 up
- GMPS: S332 up
- GORASP2: T222 up
- GSK3A: Y279 up
- H1-10: S31 up
- HERC2: S2454 up
- HIRIP3: S530 up
- HJURP: S412 up
- HMCES: S295 up
- HNRNPU: S4 up
- HOOK3: S238 up
- ILF3: S190 up
- IRF2BP2: S240 up
- KAT7: T88 up
- KHSRP: S480 up
- KIF1A: S1370 up
- KLF2: S248 up; T244 up
- KRR1: S3 up
- LATS1: S613 up
- LEMD2: S499 up
- LIN54: S310 up
- LMNA: S404 up
- LRRC41: T327 up
- MADD: S1270 up
- MAP1S: S657 up
- MAP3K11: S524 up
- MAP4: S787 up
- MAP4K4: S710 up
- MAP7D1: T97 up
- MAPK14: S2 up
- MARK3 (microtubule affinity regulating kinase 3): S419 up
- MATR3: S188 up
- MCM2: S13 up
- MCM3 (minichromosome maintenance complex component 3): S728 up
- MCM6: S13 up
- MEAK7: S425 up
- MEF2A: S235 up
- METTL3 (methyltransferase 3, N6-adenosine-methyltransferase complex catalytic subunit): S243 up
- MISP: S394 up
- MLLT1: S292 up
- MTFR1 (mitochondrial fission regulator 1): S119 up
- MTFR1L: S238 up
- MTMR4: S629 up
- MYPN: S101 up
- NAP1L1: S69 up
- NASP: S421 up
- NBN: T60 up; S343 up
- NCOA3: S857 up
- NCOR1: S2184 up; S1322 up
- NCOR2 (nuclear receptor corepressor 2): S67 up
- NFATC2: S110 up
- NFIB: S264 up
- NHSL1: S328 up
- NOL7 (nucleolar protein 7): S133 up
- NOL8: S432 up
- NOLC1: S538 up
- NOP56: S520 up
- NPHP4: S142 up
- PARN: S557 up
- PARVB: S7 up
- PATJ: T335 up
- PFKFB3: S461 up
- PGM2: S165 up
- PHLDB1 (pleckstrin homology like domain family B member 1): S563 up
- PIGK: S142 up
- PNPLA2: S404 up
- PPFIBP1: S37 up
- PPHLN1: S205 up
- PPIP5K2 (diphosphoinositol pentakisphosphate kinase 2): S1006 up
- PPP1R12A: S507 up
- PPP1R35: S52 up
- PPP1R7: S12 up
- PSMC1: T53 up
- PSMD4 (proteasome 26S subunit ubiquitin receptor, non-ATPase 4): S266 up
- PWP1: S50 up
- QARS1: S70 up
- RALBP1: S29 up; S645 up
- RALGPS2: S329 up
- RAP1GAP: S484 up
- RAP1GAP2: S507 up
- RBM10: S89 up
- RBM12: S424 up
- RGPD3 (RANBP2 like and GRIP domain containing 3): S797 up
- RIMS2: S400 up
- RNF20: S138 up
- RPL28: S37 up
- RPS29: S9 up
- RPS3 (ribosomal protein S3): T220 up
- RPS6: S240 up
- RPS6KB2: S423 up
- RRP36 (ribosomal RNA processing 36): S73 up
- SAFB2: S444 up
- SCAF1: S929 up
- SCAF11: S796 up
- SETX: S1663 up
- SH2D3A: S145 up
- SIPA1L1: S1127 up
- SLAIN2: S377 up
- SLC4A7: S233 up
- SLC9A1: S693 up
- SMARCA5: S116 up
- SMCR8: S498 up
- SP1: S7 up
- SREK1 (splicing regulatory glutamic acid and lysine rich protein 1): T363 up
- SUGP1: S485 up
- SYNPO: S804 up
- TACC2: S2226 up
- TBC1D1: S627 up
- TBC1D10B: T148 up
- TBC1D4: S318 up
- TJP2: S702 up
- TK1: S13 up
- TLE1: S286 up
- TLE3: S217 up
- TNIP1: S266 up
- TOM1L2: S479 up
- TP53: S392 up; S315 up
- TP53BP1: S1317 up; S500 up
- TRIM33: S1119 up
- TRIO (trio Rho guanine nucleotide exchange factor): S2631 up
- U2SURP: S67 up
- UBL7: S230 up
- UBTF: S389 up
- UMPS: S214 up
- USP24: S1299 up
- WASL: S430 up
- WBP11: S237 up
- ZC3H13: S1208 up
- ZNF106: S937 up
- ZNF185: S465 up
- ZNF638: S605 up
- ZNHIT6 (zinc finger HIT-type containing 6): S25 up

Proteins with sites that go down (213):
- HDGFL2: S454 down
- NUMBL: S305 down; S224 down
- RIPOR1: S732 down
- EEIG1 (estrogen-induced osteoclastogenesis regulator 1): S251 down
- IWS1: T725 down
- PRC1: T481 down
- RNF169: S247 down
- METTL14: S399 down
- CLASP2: S596 down
- AFF4: S1043 down; S814 down
- SPEN: S190 down
- SF3B1: S194 down; T207 down; T227 down; T326 down; T426 down
- FOXK1: S420 down; S101 down
- SRGAP2: S916 down
- TNS4: S253 down
- SENP6: S221 down
- LRRFIP2: S328 down
- SHROOM2: S974 down
- CDK9: S347 down
- RRP15: T104 down
- P12763: S323 down
- CNOT2: S165 down
- SRSF11: S449 down
- C8orf33: T19 down
- LARP7 (La ribonucleoprotein 7, transcriptional regulator): S261 down
- BRIP1: S1237 down
- SVIL: S707 down
- RPL22L1: S118 down
- ABCC1: S930 down
- ARHGAP19: S422 down
- EIF5B (eukaryotic translation initiation factor 5B): S164 down
- NRF1: S136 down
- ATAD2 (ATPase family AAA domain containing 2): S342 down; S41 down
- TPM2 (tropomyosin 2): S283 down
- GTF3C1: S603 down
- HNRNPM: S575 down
- PPP2R5D: S89 down
- TNFAIP3: S645 down
- NFRKB: S1291 down
- HUWE1: S1084 down
- TOB2: S222 down
- ALYREF: S8 down
- PSMA5: T55 down
- LMO7: S300 down; S751 down; S1026 down
- EIF4G1: S1147 down
- H1-3: T18 down
- PAGR1: S237 down
- ZNF326: S270 down
- TCF20: S1335 down
- DNMT1: S1105 down
- DSTN: S3 down
- CGNL1: S283 down
- CCDC8: S142 down
- LRPAP1: S50 down
- CD44: S706 down
- TRAM1: S365 down
- RB1: S855 down
- PAK4: S181 down
- PACS2: S453 down
- ZC3HC1: S370 down
- BIN1: S296 down
- CTR9: S970 down
- KSR1: S331 down
- FOSL2: S200 down
- NUP160: S1157 down
- TOP2B: S1550 down
- DAB2IP: S978 down
- RBM27 (RNA binding motif protein 27): S120 down
- PTGES3: S113 down
- ABCF1: S166 down
- CTNNA1: S641 down
- TOR1AIP1: T220 down; S215 down
- GEM: S289 down
- MIGA2: S276 down
- ACIN1: S838 down
- PKP3: S238 down
- DDX21: S71 down
- SF3B2: T780 down
- SPTAN1: S1190 down
- CCNT2: S480 down
- RALGAPA1 (Ral GTPase activating protein catalytic subunit alpha 1): T754 down
- PGM1: S117 down
- BCKDK: S31 down
- IMPDH1: T6 down
- GSDMD: S181 down
- TERF2: S365 down
- GPS1: S474 down
- SIN3A: S860 down
- AJUBA: S263 down
- CDC25B: S160 down; S375 down
- RANBP2: S2668 down
- CDC20: S41 down
- CFL1: S3 down
- KIF20A: S878 down
- RAD18: T118 down
- PPFIA1: S1172 down
- EIF4B: S192 down
- PRRC2C (proline rich coiled-coil 2C): S1013 down
- ARAF: S186 down
- UBAP2L: S609 down
- ABCC3: S908 down; S911 down
- NAV1: S312 down
- REXO4 (RNA exonuclease 4): S15 down
- TICRR: S923 down
- NAB2: S171 down
- RANBP10: S386 down
- SEC61B: S17 down
- ABLIM1: S431 down
- VASP: S239 down
- RAI1: S1164 down
- PCYT1B: S315 down
- TOP2A: S1213 down
- TPX2 (TPX2 microtubule nucleation factor): T369 down
- MACF1: S1376 down; S4496 down; S1367 down; T2020 down
- CTTNBP2NL: S568 down
- RRAD: S301 down
- NCAPH2: S284 down
- AKAP1: S151 down
- PTMA: S2 down
- IQGAP3 (IQ motif containing GTPase activating protein 3): S1424 down
- SFPQ: S496 down
- ARHGAP11A: S829 down
- FRK (fyn related Src family tyrosine kinase): Y46 down
- AKAP10: S96 down
- CWC25: S218 down
- SETD2: T2056 down; S614 down; S532 down
- MLF2: S238 down
- AHCTF1: S1222 down
- PCYT1A: S315 down
- EVL: S354 down
- TRIP12: S100 down
- EMD: S171 down
- PRICKLE2: S695 down
- MICAL3: S1649 down
- PPP4R2 (protein phosphatase 4 regulatory subunit 2): T173 down
- DNTTIP1: S161 down
- AKAP13: S1565 down
- LEO1: S630 down
- DBNL: T291 down; S275 down
- IRF2BPL: S659 down
- MAP1A: T1957 down
- MAP7 (microtubule associated protein 7): S161 down
- EIF4A3: S12 down
- RPRD1B: S134 down
- ZFP91: S110 down
- PHF6: S155 down
- HSPH1: T700 down
- LIMCH1: S231 down
- TNS3: T632 down
- PBRM1: T301 down
- NSFL1C: S140 down
- NOP2: S732 down
- NEK4: S340 down
- SPICE1: S764 down
- ZC3H11A: T321 down; S290 down
- NEMF: S417 down
- LASP1: T104 down
- CSPP1: S459 down
- RAPGEF6: S1494 down
- MTDH: S568 down; S308 down
- CBFB: S173 down
- TERF2IP: S203 down
- DDX55: S544 down
- DTL: T429 down
- GLYR1: S130 down
- TRIM28: S473 down
- TFIP11: S98 down
- ARFGAP2: S432 down
- DSN1: S58 down
- CFL2 (cofilin 2): S3 down
- RIF1: S2265 down
- RERE: S1266 down
- PNKP: T118 down
- H1-4: T18 down
- TTYH3: S496 down
- SPATS2L: S135 down
- WDR43: S77 down
- RFC1: T506 down
- SULF2: S838 down
- PTDSS1: S442 down
- RSL1D1: T465 down
- HMGN2 (high mobility group nucleosomal binding domain 2): S29 down
- MED19: S226 down
- MKI67: S1071 down; T1503 down; S357 down
- AFF1: S245 down; S588 down; S750 down
- ZCCHC8: S695 down
- GTPBP4: S558 down
- CDYL: S88 down
- THRAP3: T874 down
- PBK: T9 down
- RPRD2: S923 down
- SRGAP3: S874 down
- DNTTIP2: S117 down
- MPRIP: S619 down
- PABIR2: S25 down
- CBX5: S92 down
- BAIAP2L1: S414 down
- RAB11FIP1: S435 down
- CNOT12: S1024 down; S498 down
- PCBP1: S264 down
- TFPT: S249 down
- CASC3: S148 down
- PPP1R1B: S46 down
- PRP4K: Y849 down; S366 down; S368 down
- PAICS: S27 down
- OGFR: S349 down
- PA2G4: S2 down
- KANK2: T176 down
- ANKS1A: S647 down
- SRRM1: S626 down; S653 down; S562 down
- PPP1R13L: S395 down
- YWHAE: S210 down
- DKC1: S494 down

Proteins with sites that go both ways (42):
- DCAF1 (DDB1 and CUL4 associated factor 1): S1000 down; S255 up
- PXN (paxillin): Y88 down; S85 up
- EEF2 (eukaryotic translation elongation factor 2): Y434 down; T54 up; S502 down
- ZYX (zyxin): T270 down; S267 up
- ZFC3H1 (zinc finger C3H1-type containing): S949 up; S352 down
- HP1BP3 (heterochromatin protein 1 binding protein 3): S465 down; T51 up
- SPTBN1 (spectrin beta, non-erythrocytic 1): S2341 up; T2187 down
- ITGB4 (integrin subunit beta 4): T1530 down; S1474 up
- WIZ (WIZ zinc finger): S1017 up; S1134 down
- CDK17 (cyclin dependent kinase 17): S180 up; S146 down
- TCOF1 (treacle ribosome biogenesis factor 1): S1378 up; S156 down; S1350 up
- LARP1 (La ribonucleoprotein 1, translational regulator): S548 up; S774 up; S521 down; S824 down
- MARCKSL1 (MARCKS like 1): S104 down; S36 up
- EIF4ENIF1 (eukaryotic translation initiation factor 4E nuclear import factor 1): S951 down; S670 down; S587 up
- NPM1 (nucleophosmin 1): S254 down; S70 down; S4 up
- NUMA1 (nuclear mitotic apparatus protein 1): S1862 down; S1969 down; S820 up
- AHNAK (AHNAK nucleoprotein): S559 down; S115 up; T4766 down; S5752 up
- CEP170 (centrosomal protein 170): S359 up; S1198 down; S838 down
- VIM (vimentin): S430 up; S459 down
- HMGA1 (high mobility group AT-hook 1): T53 down; S44 up
- MVB12A (multivesicular body subunit 12A): S170 down; S175 up
- NUCLEOLIN (nucleolin multifunctional protein): T76 down; S67 up; T121 down; S619 up
- MYBBP1A (MYB binding protein 1a): S1290 down; S1163 up; S11 down
- IGF2R (insulin like growth factor 2 receptor): S2409 down; S2484 up
- NUP107 (nucleoporin 107): T55 up; S86 down
- CDC42EP4 (CDC42 effector protein 4): S292 down; S109 up
- LMNB1 (lamin B1): S23 up; T575 down; S393 up; T5 down
- NELFE (negative elongation factor complex member E): S115 up; S51 up; S353 down
- SRRM2 (serine/arginine repetitive matrix 2): S1694 up; S2581 up; S1857 down; S876 down; T2409 down; S1179 up; S924 down; T2599 down; S2449 up
- STK10 (serine/threonine kinase 10): S191 up; S454 down; T952 up
- PLEC (plectin): S720 down; S4386 up; S4382 up; S4626 down; S21 up
- CHTF18 (chromosome transmission fidelity factor 18): S865 up; S225 down
- BCLAF1 (BCL2 associated transcription factor 1): S496 down; S268 up
- NUMB (NUMB endocytic adaptor protein): S276 down; S194 up
- PHF3 (PHD finger protein 3): S1925 up; S1898 down
- PAK2 (p21 (RAC1) activated kinase 2): S2 up; S141 down
- CHD4 (chromodomain helicase DNA binding protein 4): S428 up; S1535 down
- RBMX (RNA binding motif protein X-linked): S88 up; S124 down; S208 down
- MTA1 (metastasis associated 1): S576 down; T564 up
- GON4L (gon-4 like): S1255 up; S346 down
- ZC3H18 (zinc finger CCCH-type containing 18): S534 down; S868 up; S487 up
- HNRNPA2B1 (heterogeneous nuclear ribonucleoprotein A2/B1): S259 down; S29 up

Signature: VORINOSTAT
